Gene set: 9hr diazepam
Species: Rattus norvegicus
Database: Enrichr library TG GATES 2020
Set type: genes differentially expressed in rat or human cells and tissues after a compound
Resource: https://toxico.nibiohn.go.jp/english/

Genes (151):
Abca1, Abhd5, Ablim3, Acat2, Acmsd, Acsm3, Actn1, Adh1c, Adh4, Ak4, Akap8l, Akr1b15, Aldh1a3, Aldh1a7, Angptl2, Angptl4, Ap1s2, Apol7a, Apol9a, Arhgef26, Asb5, Asns, Aspa, Avpr2, Bco1,
Ca2, Carhsp1, Cars1, Cdc42ep4, Chka, Cidec, Coq10b, Cpt1a, Csad, Cyp17a1, Cyp3a9, Ddah1, Eid2, Eif4ebp1, Enpp2, Ero1b, Etfrf1, Extl1, Fabp12, Fads2, Fam89a, Fdxacb1, Fem1a, Fgf21, Fkbp5,
Gck, Got1, Gprc5c, Gstt1, Gstt3, Heca, Herpud1, Hhex, Hsdl2, Id2, Ier3, Ifi44, Ifit2, Igll2, Inhbe, Insig2, Ivns1abp, Klf12, Krt79, LOC100909739, LOC100909928, LOC102549726, LOC102554026, Lox, Lpin1,
Mbnl3, Mdh1, Mmgt1, Msmo1, Msra, Myo18a, Ncdn, Nectin2, Nol8, Nr1d1, Nr1d2, Nr3c1, Nt5e, Numb, Nupr1, Obp3, Olr59, P2rx7, Pabpc1l2a, Paqr7, Pdcd4, Plekhb1, Pmepa1, Ppargc1b, Ppm1l,
Ppp1r15b, Prelid2, Psat1, Ptprs, Rab30, Rasgef1b, Rcan2, Riox1, Rnf138, Rnf141, Rtn4rl1, Rufy3, Rwdd3, S100a9, Scnn1a, Serinc5, Serpina3m, Serpina7, Sgms1, Slc17a2, Slc22a23, Slc35d2, Slc6a9, Slc7a7, Snx24,
Sparc, Spef2, Srxn1, Stac3, Tbc1d14, Tef, Tent5c, Tfrc, Tle1, Tmem140, Tmem144, Topbp1, Tpm3, Trib3, Ttc3, Tuba4a, Tubb2a, Tubb4b, Ubash3a, Ugp2, Usf2, Veph1, Wnk1, Zfp189, ZFP750,
Zfp874b
